Organism: Homo sapiens
Source: Harmonizome dataset Tahoe Therapeutics Tahoe 100M Perturbation Atlas
Set type: drug perturbation
Association: gene-drug perturbation associations by differential expression of gene following drug perturbation
Measurement: gene expression by RNA-seq

Increased expression (100):
PM20D1, GAPDH, EIF1, TXNRD1, MT2A, RPS12, HSP90AB1, VIM, NTN4, RPS3, RPL23, EEF2, RPL19, SEMA3C, PDE4D, RPL26, CYP24A1, CYP1B1, TOP2A, WWOX, MKI67, EDIL3, RPL7, RPL18, FGB,
RACK1, RPL37A, RPS17, TPT1, SQSTM1, RPS2, KYNU, AKAP12, RPS8, AHR, RPL12, FGG, RPS27A, B2M, KLF6, ARL6IP1, RPS6, SPTBN1, HSP90AA1, RPL8, RPLP0, RPL32, COXFA4L3, KIF5B, NR4A2,
RPL4, RPL36, FTL, NPM1, RPS5, ENO1, ANXA1, TNPO1, RPS19, NFE2L2, NAMPT, ARID1B, NIPBL, RPL37, RPL17-C18orf32, SLC38A2, NQO1, SERINC1, LANCL1, RPL30, CLU, RPL10A, BIRC3, ITGA2, NNMT,
RPS23, KIAA0319, HSPB1, TFPI2, RPL23A, RPS27, UBB, HSPA8, SRP14, IGF1R, ABCC2, RSPO3, BMP5, FGA, SET, PNRC1, NUSAP1, BMPR2, RAD21, RPS20, FBXL20, RTN4, DLGAP5, ST13, TPD52

Decreased expression (100):
- ROBO2 (roundabout guidance receptor 2)
- ERO1A (endoplasmic reticulum oxidoreductase 1 alpha)
- THSD4 (thrombospondin type 1 domain containing 4)
- DOCK4 (dedicator of cytokinesis 4)
- POTEF (POTE ankyrin domain family member F)
- CMIP (c-Maf inducing protein)
- SAMD4A (sterile alpha motif domain containing 4A)
- P4HB (prolyl 4-hydroxylase subunit beta)
- FMNL2 (formin like 2)
- IGFBP3 (insulin like growth factor binding protein 3)
- TMSB10 (thymosin beta 10)
- SHANK2 (SH3 and multiple ankyrin repeat domains 2)
- FTH1 (ferritin heavy chain 1)
- MCL1 (MCL1 apoptosis regulator, BCL2 family member)
- COPA (coat protein complex I subunit alpha)
- FLNB (filamin B)
- EGR1 (early growth response 1)
- ANKRD11 (ankyrin repeat domain 11)
- EGFR (epidermal growth factor receptor)
- PYGL (glycogen phosphorylase L)
- UBASH3B (ubiquitin associated and SH3 domain containing B)
- TRIO (trio Rho guanine nucleotide exchange factor)
- KCNMA1 (potassium calcium-activated channel subfamily M alpha 1)
- ARHGAP26 (Rho GTPase activating protein 26)
- PARD3 (par-3 family cell polarity regulator)
- ACTN1 (actinin alpha 1)
- ZFAND3 (zinc finger AN1-type containing 3)
- PTK2 (protein tyrosine kinase 2)
- PKM (pyruvate kinase M1/2)
- NDRG1 (N-myc downstream regulated 1)
- EXT1 (exostosin glycosyltransferase 1)
- CTBP2 (C-terminal binding protein 2)
- RERE (arginine-glutamic acid dipeptide repeats)
- SRGAP1 (SLIT-ROBO Rho GTPase activating protein 1)
- ACTG1 (actin gamma 1)
- AGAP1 (ArfGAP with GTPase domain, ankyrin repeat and PH domain 1)
- WAC (WW domain containing adaptor with coiled-coil)
- ARHGEF28 (Rho guanine nucleotide exchange factor 28)
- RBM25 (RNA binding motif protein 25)
- HSPA5 (heat shock protein family A (Hsp70) member 5)
- FNDC3B (fibronectin type III domain containing 3B)
- CNOT1 (CCR4-NOT transcription complex subunit 1)
- PTMA (prothymosin alpha)
- NHSL1 (NHS like 1)
- PUM2 (pumilio RNA binding family member 2)
- POLR2A (RNA polymerase II subunit A)
- MAML3 (mastermind like transcriptional coactivator 3)
- CCNL1 (cyclin L1)
- FBXO11 (F-box protein 11)
- PTPN12 (protein tyrosine phosphatase non-receptor type 12)
- PITPNC1 (phosphatidylinositol transfer protein cytoplasmic 1)
- SPRED2 (sprouty related EVH1 domain containing 2)
- TAF15 (TATA-box binding protein associated factor 15)
- ZNF207 (zinc finger protein 207)
- PRR16 (proline rich 16)
- MAP4K4 (mitogen-activated protein kinase kinase kinase kinase 4)
- SIPA1L1 (signal induced proliferation associated 1 like 1)
- NAV3 (neuron navigator 3)
- RAB7A (RAB7A, member RAS oncogene family)
- SLC35F3 (solute carrier family 35 member F3)
- IGFBP4 (insulin like growth factor binding protein 4)
- ASAP1 (ArfGAP with SH3 domain, ankyrin repeat and PH domain 1)
- RAP1GAP2 (RAP1 GTPase activating protein 2)
- ARF4 (ARF GTPase 4)
- UTRN (utrophin)
- APP (amyloid beta precursor protein)
- ERBIN (erbb2 interacting protein)
- TPM1 (tropomyosin 1)
- ELL2 (elongation factor for RNA polymerase II 2)
- SMURF2 (SMAD specific E3 ubiquitin protein ligase 2)
- NFAT5 (nuclear factor of activated T cells 5)
- DOCK5 (dedicator of cytokinesis 5)
- RAD51B (RAD51 paralog B)
- RBM39 (RNA binding motif protein 39)
- GSK3B (glycogen synthase kinase 3 beta)
- SETD5 (SET domain containing 5)
- NEDD4L (NEDD4 like E3 ubiquitin protein ligase)
- CDH4 (cadherin 4)
- MAP1B (microtubule associated protein 1B)
- GPRC5A (G protein-coupled receptor class C group 5 member A)
- TPM4 (tropomyosin 4)
- NHS (NHS actin remodeling regulator)
- DST (dystonin)
- HERC4 (HECT and RLD domain containing E3 ubiquitin protein ligase 4)
- GOLGA4 (golgin A4)
- CALR (calreticulin)
- HNRNPC (heterogeneous nuclear ribonucleoprotein C)
- BIRC6 (baculoviral IAP repeat containing 6)
- MACF1 (microtubule actin crosslinking factor 1)
- KCNQ5 (potassium voltage-gated channel subfamily Q member 5)
- PFN1 (profilin 1)
- TOP1 (DNA topoisomerase I)
- CFAP73 (cilia and flagella associated protein 73)
- TGM2 (transglutaminase 2)
- SBF2 (SET binding factor 2)
- SNX14 (sorting nexin 14)
- NLK (nemo like kinase)
- MSN (moesin)
- MLLT10 (MLLT10 histone lysine methyltransferase DOT1L cofactor)
- DENND4A (DENN domain containing 4A)

Set: 9-ING-41_NCI-H2030
9-ING-41 perturbation in NCI-H2030 cell line (Tahoe Therapeutics)
